BRD-K54785440
Homo sapiens, Harmonizome dataset LINCS L1000 CMAP Chemical Perturbation Consensus Signatures

Set type: small molecule perturbation
Association: gene-small molecule associations by differential expression of gene following small molecule perturbation
Measurement: gene expression by L1000 assay

Increased expression (51):
PLSCR3, PXMP2, AKAP5, PTGS2, GPA33, CLCA4, LRRC19, NAT2, KIAA0753, DUSP2, HEPH, EIF5, TLR4, MS4A12, KRT20, MYO1A, FUT3, CEACAM7, NOL4, ANKRD40CL, MMP12, UBE2G1, RGS13, RAPGEFL1, USH1C,
ZG16, RNF10, CASP5, MAPKAPK2, MAP7, ABCF1, CDH17, GUCA2A, TENT5C, TLR8, SRC, GPR45, HPRT1, EPS8L3, UNC45A, APOBEC1, CRYBG2, PKP3, PINK1, EHD3, TP53BP1, UBE2Q1, MXD1, NFYB, HGF,
GDPD3

Decreased expression (49):
- WASHC4 (WASH complex subunit 4)
- PRPF4 (pre-mRNA splicing tri-snRNP complex factor PRPF4)
- FAM114A2 (family with sequence similarity 114 member A2)
- MB (myoglobin)
- MYF6 (myogenic factor 6)
- HTRA1 (HtrA serine peptidase 1)
- IGHMBP2 (immunoglobulin mu DNA binding protein 2)
- SLC28A3 (solute carrier family 28 member 3)
- JRKL (JRK like)
- AIRE (autoimmune regulator)
- DCAF13 (DDB1 and CUL4 associated factor 13)
- ATP2A1 (ATPase sarcoplasmic/endoplasmic reticulum Ca2+ transporting 1)
- SHB (SH2 domain containing adaptor protein B)
- MATN3 (matrilin 3)
- TIMM10 (translocase of inner mitochondrial membrane 10)
- TFAP2B (transcription factor AP-2 beta)
- ZNF749 (zinc finger protein 749)
- VAV1 (vav guanine nucleotide exchange factor 1)
- IGF2BP1 (insulin like growth factor 2 mRNA binding protein 1)
- BSPRY (B-box and SPRY domain containing)
- TCTA (T cell leukemia translocation altered)
- TNNI1 (troponin I1, slow skeletal type)
- KLHL41 (kelch like family member 41)
- DHRS7B (dehydrogenase/reductase 7B)
- CFAP45 (cilia and flagella associated protein 45)
- SLN (sarcolipin)
- LRRC8E (leucine rich repeat containing 8 VRAC subunit E)
- PXMP4 (peroxisomal membrane protein 4)
- LLPH (LLP homolog, long-term synaptic facilitation factor)
- ALG12 (ALG12 alpha-1,6-mannosyltransferase)
- MLPH (melanophilin)
- DUSP13B (dual specificity phosphatase 13B)
- UQCR10 (ubiquinol-cytochrome c reductase, complex III subunit X)
- B3GAT3 (beta-1,3-glucuronyltransferase 3)
- TPM3 (tropomyosin 3)
- ZFPM2 (zinc finger protein, FOG family member 2)
- CAT (catalase)
- DRAP1 (DR1 associated protein 1)
- CLPB (ClpB family mitochondrial disaggregase)
- CUEDC1 (CUE domain containing 1)
- CLINT1 (clathrin interactor 1)
- TNFSF4 (TNF superfamily member 4)
- TNNC2 (troponin C2, fast skeletal type)
- SH2B3 (SH2B adaptor protein 3)
- CELA3A (chymotrypsin like elastase 3A)
- OAZ3 (ornithine decarboxylase antizyme 3)
- DRD4 (dopamine receptor D4)
- TMX2 (thioredoxin related transmembrane protein 2)
- CRACDL (CRACD like)
